# cimetidine-1964

Organism: Homo sapiens
Source: Harmonizome dataset CMAP Signatures of Differentially Expressed Genes for Small Molecules
Set type: small molecule perturbation
Association: gene-small molecule associations by differential expression of gene following small molecule perturbation
Measurement: gene expression by microarray

Increased expression (98):
ABCD4, ABI2, ACP6, ACTN1, ANGPTL2, ANKRD17, ATP10A, B3GAT3, BRCA2, BRF1, BSCL2, BSDC1, CACNA2D3, CCNT2, CCPG1, CD320, CDK10, CEP63, CEP70, CEP76, CHD1L, CLCN7, CPT2, CRABP2, CREB3,
CSH2, DMXL2, DNAJA2, ENOSF1, ERCC8, ERG28, FAIM2, FN1, FNBP1, FURIN, GFOD2, GNA12, GPX2, GRIK5, GTF3C1, HFE, ICAM1, IDH3G, INTS15, ITSN1, JAK2, KATNB1, KCNS1, KLF6, LAIR1,
LHB, LILRB3, LINC01558, LPAR1, MAN1B1, MASP2, MAST2, MDC1, MEF2D, MGAM, MUTYH, NDST1, NR4A1, NRGN, NSFL1C, PARP16, PCDHGB5, PECAM1, PIK3C2B, PLCD1, PLPPR2, PLXNA1, POLD4, PPCDC, PPP1R7,
PPP2R1B, PRPF39, QTRT1, RABIF, RPAP2, S100A3, SETD2, SLC16A1, SLC35E3, SMPD2, SND1-IT1, SPA17, SUGP1, TAP2, TTLL4, TYR, USF2, WDR48, WIZ, ZBTB48, ZNF175, ZNF318, ZNF44

Decreased expression (99):
RPL23AP32 RPRD2 GTPBP2 PRELID3B TGFBRAP1 GMCL1 IER5 HECTD3 PADI1 SCMH1 LONRF3 ABHD18 APBB3 ZBED1 GSK3A NIP7 CASZ1 USP32 FYCO1 TMEM127 RPAP3 PTTG3P RECQL4 TMED1 GUSBP3
DENND4A MAML1 ZNF140 MPC1 URM1 MXRA8 IRF2BP1 CALCOCO1 ZNF8 CHORDC1 CCNP MAD2L1 TARS2 MRPL33 EDEM1 CD151 NT5C2 IGFLR1 GORASP1 PRDX3 MAGOHB KPTN REPIN1 INO80D DLEU2
RPL26 ZC3H12A ATXN2 TSR2 PCYOX1L STEAP3 THAP7 ACSL5 ADIPOR2 PPP1R14D ADAM23 TMEM53 PMM1 CORO7 MITF TIMCC PEX26 RIN1 TOB1 NUDT9 TFB2M CHPT1 TMA7 MTMR6 POGK
CYCS TFEC CLDND1 MMACHC FBXL4 BCCIP WDR91 FHL3 LGR4 CMAS FBXW4 CLK1 WDR82 MCAT UQCC1 FAM193B CHST5 SLPI TMEM135 LRRK1 NOL6 ASB13 USP6 DIP2A
